Organism: Homo sapiens
Source: Harmonizome dataset NIBR DRUG-seq U2OS MoA Box Gene Expression Profiles
Set type: drug perturbation
Association: gene-drug perturbation associations by differential expression of gene following drug perturbation
Measurement: gene expression by RNA-seq

Increased expression (4):
RPS9, RPS15, RHOG, APRT

Decreased expression (1):
CERK

Gene set: AD-34-WD27_1uM
Dose=1uM, 7-Bromo-1,2,3,4-tetrahydroisoquinoline, Phenylethanolamine N-methyltransferase inhibitor targeting PNMT (Novartis, 10729255)
Link: https://pubchem.ncbi.nlm.nih.gov/compound/10729255
